Organism: Homo sapiens
Source: Enrichr library LINCS L1000 Chem Pert
Set type: genes differentially expressed after treatment with a drug or compound
Resource: https://clue.io/

Up-regulated or higher (6):
- SESN1 (sestrin 1)
- FBN2 (fibrillin 2)
- GAS1 (growth arrest specific 1)
- EFEMP1 (EGF-like fibulin extracellular matrix protein 1)
- ASS1 (argininosuccinate synthase 1)
- TMSB15A (thymosin beta 15A)

Down-regulated or lower (1):
LEF1

Gene set: LJP009 A549 24H-ZM-447439-3.33
